Set: GSE147876,GSE147877 4 V 1 ENZALUTAMIDE HUMAN
Species: Homo sapiens
Database: Enrichr library RummaGEO DrugPerturbations 2025
Study: GSE147876, GSE147877
Set type: genes differentially expressed after treatment with a drug or compound
Resource: https://rummageo.com/

Up-regulated or higher (1096):
ABCA3, ABCB10, ABHD2, ABI2, ABLIM1, ACADM, ACADSB, ACBD3, ACER3, ACSL3, ACSM3, ACTL6A, ACVR2B, ADAM23, ADAMTS3, ADAT2, ADCY1, ADGRA3, ADGRB2, ADIPOR1, ADO, ADSS2, AFDN, AHCTF1, AHI1,
AIDA, AJUBA, ALCAM, ALDH7A1, ALG10B, ALG9, ALMS1, AMIGO2, AMMECR1, ANAPC1, ANKEF1, ANKH, ANP32E, ANTXR1, AP1S2, APH1A, ARFGEF1, ARFGEF3, ARHGAP30, ARHGEF39, ARID1B, ARL8B, ARMCX4, ASAH2, ASCC3,
ASH1L, ASPH, ASPM, ASPNAT, ASTN1, ASXL2, ATAD1, ATAD3C, ATAD5, ATP2A2, ATP9A, ATRAID, ATRN, ATXN7, B2M, B3GALNT2, B3GAT1, B4GALT3, B4GALT5, B4GALT6, BAMBI, BARD1, BBS10, BBX, BCHE,
BCKDHB, BCL2, BCLAF1, BDP1, BEND3, BEND4, BEX5, BKGD, BLM, BMAL2, BMP2K, BMP7, BMP8B, BRAF, BRCA1, BRI3BP, BRIP1, C12orf75, C17orf58, C1GALT1, C1orf21, C1QL1, C20orf96, C2CD5, C2orf72,
C4orf46, CABLES2, CACNA1D, CACNA2D2, CACNB2, CACYBP, CADM2, CAMK2D, CAMKK1, CANX, CASP8AP2, CATSPER2, CBLN2, CBX5, CCDC117, CCDC15, CCDC169-SOHLH2, CCDC171, CCDC18, CCDC66, CCDC74B, CCNC, CCNE2, CCNG1, CCNH,
CCP110, CCSAP, CD24, CD47, CDC14A, CDC25B, CDC27, CDC40, CDC42BPA, CDC42EP3, CDC6, CDC7, CDCA4, CDCA7L, CDH24, CDK1, CDK14, CDK2, CELSR3, CENPF, CENPL, CENPV, CEP126, CEP128, CEP152,
CEP170, CEP20, CEP350, CEP43, CEP57, CEP57L1, CEP85L, CERS6, CETN2, CFAP126, CFAP69, CGGBP1, CHD1L, CHD8, CHEK1, CHML, CHORDC1, CHPT1, CHRDL1, CHRNA3, CHRNA5, CHST15, CHST3, CITED2, CKAP2L,
CKAP4, CKMT1A, CKMT1B, CKS1B, CLCN2, CLDND1, CLK4, CLMN, CLOCK, CLSPN, CMC2, CNIH4, CNOT7, CNTNAP3, COL12A1, COL27A1, COLEC11, COQ2, COX20, CPE, CREB1, CREBZF, CRIM1, CRTAC1, CRYZ,
CSE1L, CSGALNACT2, CSNK2A2, CSPG5, CSPP1, CTDSPL2, CTTNBP2, CUX2, DAD1, DAG1, DAND5, DARS2, DBF4, DCAF1, DCAF17, DCBLD1, DCK, DCLRE1B, DCP1A, DCUN1D4, DDI2, DDX11, DDX43, DDX53, DEGS1,
DENND4B, DENND4C, DHDDS, DHX15, DIAPH2, DIPK2A, DIS3L, DISP1, DLX1, DMTF1, DNA2, DNAH14, DND1, DNMBP, DPYSL5, DSC3, DSEL, DTL, DUSP12, DUSP4, DYNC2I2, DZIP1L, E2F8, EBF3, ECHDC1,
EDEM3, EFNA5, EFNB2, EGFR, EHF, EIF4E3, ELAPOR2, ELOVL2, ELOVL6, EME1, EML4, EMP2, ENO2, ENPP1, ENTREP2, EPCAM, EPHA3, EPHA6, EPHA7, EPHB2, EPM2AIP1, EPN2, ERGIC2, ERMP1, ESCO2,
ESF1, ETAA1, EVC, EXO1, EXO5, EZH2, F2R, FAM111B, FAM120C, FAM169A, FAM185A, FAM20B, FAM20C, FAM76B, FANCB, FANCD2, FANCI, FANCM, FAXC, FBXL17, FBXL4, FBXO15, FBXO21, FBXO4, FBXO5,
FCHSD2, FERMT2, FGD1, FIGNL1, FLRT2, FMR1, FOXF2, FOXN2, FSAF1, FSD1L, FUBP1, FUCA2, G3BP2, GABPB1, GABRA5, GAGE12F, GAGE12G, GAL3ST3, GAS2L3, GCLM, GCNT1, GCSH, GDAP1, GDNF, GEMIN5,
GEN1, GINM1, GKAP1, GKN1, GLT8D1, GMCL1, GMPS, GNAI1, GNB4, GNG10, GNPAT, GOPC, GPATCH2, GPBP1L1, GPHRA, GPLD1, GPR135, GPR137C, GPR161, GPRIN1, GRIK5, GRIN3A, GTF2A1, GTF2H2, GTF2H5,
GTPBP10, GXYLT1, HACD3, HADHA, HAUS3, HDAC2, HDGFL3, HEATR1, HEATR5B, HEBP2, HELLS, HELZ, HERC5, HGSNAT, HIKESHI, HIP1, HLTF, HMX1, HNRNPA1L3, HOMER2, HOOK1, HPRT1, HSF2, HSP90B1, HSPA12A,
HSPG2, HTRA1, HYAL2, ICA1L, IDS, IFNGR1, IFT122, IFT74, IGF1R, IGFBP2, IGFBP3, IL13RA1, INPP5B, INPP5F, INSIG1, INTS3, IPO7, IPO9, IQCF1, IQGAP3, IRS2, IRX6, ITGA6, ITGB3BP, ITPRID2,
JAG1, JPH1, KAT2B, KCND3, KCNH8, KCNQ2, KCTD3, KCTD6, KDELR2, KDM4C, KDM6A, KHDC4, KIAA1143, KIF11, KIF15, KIF20B, KIF23, KIF24, KIF2A, KIFAP3, KLF11, KLF8, KLHL12, KLHL23, KNL1,
KNTC1, KPNA4, KPNA5, KRTCAP2, LAPTM4B, LATS1, LBR, LCLAT1, LDLR, LDLRAD3, LGALSL, LGI2, LGR4, LIFR, LIN7A, LIN9, LMBR1, LMNB1, LMNB2, LNPEP, LNX1, LPGAT1, LPP, LRIF1, LRP11,
LRP8, LRPPRC, LRRC49, LRRC7, LRRCC1, LRRFIP2, LRRN1, LRRTM4, LSM12, LSM3, LUZP2, LYRM2, MACROH2A2, MAFG, MAGEA10, MAGEC2, MAN1C1, MANEA, MANF, MAP3K1, MAP3K20, MAP3K4, MAP3K7, MAP4K5, MAPRE1,
MARCKS, MARK1, MASTL, MBD4, MCFD2, MCM10, MCM4, MCM8, MCM9, MDM4, MDN1, METTL16, METTL21A, MEX3A, MFHAS1, MGME1, MGST1, MGST3, MICAL2, MIS18BP1, MLH1, MLH3, MMP12, MMS22L, MNS1,
MPDU1, MPV17L, MPZL1, MRE11, MRPL18, MRPL3, MSH6, MSI1, MSTO1, MTA3, MTARC1, MTARC2, MTBP, MTCL2, MTR, MTRES1, MTX3, MYBL1, NAA11, NAA20, NAALAD2, NAB1, NABP1, NAE1, NANP,
NAP1L1, NAV1, NAV2, NCOA1, NCSTN, NECTIN3, NEK2, NEK4, NEMP1, NEO1, NETO1, NETO2, NEURL1B, NEXMIF, NF1, NFASC, NFKBIZ, NFU1, NHLRC2, NIN, NIPSNAP2, NKTR, NKX3-1, NLGN1, NLGN2,
NME7, NOP56, NOVA1, NPIPB6, NPTX2, NQO1, NR2C2, NREP, NRP1, NRSN2, NRXN3, NSD2, NSD3, NSG1, NT5DC1, NT5DC3, NTN1, NTNG2, NUCKS1, NUF2, NUFIP2, NUP107, NUP160, NUP210, NUP35,
NUS1, NVL, NXT1, OCIAD1, OGG1, ONECUT2, OOSP1, OPRK1, OR52K1, ORC3, ORC5, OSGEPL1, OXA1L, OXCT1, OXSR1, P4HA1, PAGE1, PALB2, PANK1, PARP2, PARP9, PARVA, PATL1, PAXIP1, PBRM1,
PBX1, PCDH1, PCDH7, PCDHAC2, PCDHB11, PCDHB12, PCDHB2, PCDHB5, PCDHB8, PCDHGA1, PCDHGA5, PCDHGA6, PCDHGB2, PCDHGB4, PCDHGB5, PCLO, PCMTD1, PCNA, PCNX2, PCSK5, PCYOX1, PDCD6IP, PDE4DIP, PDHB, PDIA3,
PDIA4, PDIA6, PDPK1, PDS5B, PDZD4, PDZRN3, PEDS1, PELI2, PER3, PEX2, PHC3, PHF10, PHIP, PHKB, PHLDB1, PHTF2, PHYH, PI4K2B, PIGM, PIGT, PIGU, PIP5K1A, PLEKHA4, PLEKHA5, PLEKHA8,
PLXNC1, PLXND1, PMEL, PNISR, POC5, POGK, POGZ, POLD3, POLG2, POLK, POLR1A, POLR1B, POLR3F, PON2, POTEC, POU2F1, PPIH, PPIL4, PPP1R12B, PPP2R3B, PPP3CB, PPP4R3A, PPP4R3B, PPY, PRAC1,
PRAMEF12, PREX2, PRIM1, PRIMA1, PRKAA2, PRKAB2, PRKAR2B, PRKCQ, PRKD2, PRKRA, PRMT3, PRNP, PRPS2, PRPSAP1, PRRC2C, PRRT2, PTBP2, PTGFR, PTGR2, PTPRJ, PUM1, PUM2, PUS7, PUS7L, PXK,
PYGL, PYGO1, QKI, QRSL1, QSER1, QTRT2, RAB27A, RAB30, RAB33B, RAB39B, RAB3B, RAB3IP, RAB4A, RABGAP1L, RAD17, RAD18, RAD51C, RAD54B, RAD54L2, RAI14, RALGAPB, RALYL, RAPGEF4, RARS2, RASA2,
RASAL2, RASEF, RASSF3, RASSF8, RAVER2, RBBP5, RBL1, RBM12, RBM12B, RBM24, RBM28, RBM48, RBMXL1, RBPJ, RBPMS2, RCAN2, RDH14, RELN, RESF1, REV3L, REXO5, RFC5, RFLNB, RFT1, RFWD3,
RFX3, RGL3, RGS9BP, RHEB, RHOBTB3, RHOU, RIMKLB, RINT1, RMI2, RMND1, RMP64, RNF169, RNF2, RNF227, RNF24, RNGTT, RNPC3, RO60, ROBO1, RPAP2, RPRD2, RPSA, RSBN1, RSPH3, RUNX1,
RWDD1, RYBP, SACS, SALL2, SANBR, SASH1, SASS6, SATB2, SCAF8, SCARA3, SCART1, SCCPDH, SCD, SCN8A, SDC2, SDK2, SEC22C, SEC23B, SEC61A2, SEC63, SEL1L, SELENOW, SEMA3A, SENP1, SENP7,
SEPTIN3, SERINC5, SERPINE2, SERTAD4, SESN3, SESTD1, SETBP1, SETD2, SETD5, SETDB1, SFMBT1, SFRP1, SGCB, SGO1, SH2D3A, SH3PXD2A, SH3PXD2B, SHPRH, SIMC1, SIN3A, SIPA1L2, SIX4, SKA2, SLC11A2, SLC15A4,
SLC16A6, SLC16A9, SLC18B1, SLC1A1, SLC1A3, SLC23A1, SLC25A15, SLC25A37, SLC25A40, SLC27A2, SLC27A3, SLC29A2, SLC39A10, SLC41A1, SLC44A1, SLC4A4, SLC4A7, SLC71A2, SLF1, SLITRK3, SLK, SMC3, SMC4, SMC6, SMG1,
SMG7, SMOC2, SMURF2, SMYD4, SNCG, SNRK, SNRPB2, SNX10, SNX5, SOAT1, SOBP, SOCS4, SOCS5, SOD2, SORBS1, SORBS2, SOS1, SOX11, SP140L, SP3, SP4, SP8, SPC25, SPG11, SPIN4,
SPOCK1, SPTBN1, SPTSSA, SRD5A3, SRGAP2, SRSF7, SSH1, ST6GAL1, STAM, STAMBPL1, STARD3NL, STAT5B, STAU2, STIL, STK35, STK39, STON2, STT3A, STT3B, STX2, STX7, STXBP5, STXBP5L, SUDS3, SUPT16H,
SUSD4, SUV39H2, SUZ12, SYNE2, SYNGAP1, SYNM, SYT4, TAF1D, TAF9B, TBC1D1, TBC1D19, TBC1D5, TCAIM, TCEA3, TCERG1, TCERG1L, TCTN1, TCTN2, TENM4, TENT4A, TENT5C, TEX261, TEX9, TFPI, TFRC,
TGFBR3, THADA, THAP12, THAP5, THEM4, THNSL1, THUMPD1, THUMPD2, THUMPD3, TIAM2, TICRR, TIGD7, TIPRL, TLN2, TMCO1, TMED8, TMEFF2, TMEM107, TMEM179, TMEM181, TMEM209, TMEM218, TMEM230, TMEM260, TMEM97,
TMEM98, TMOD2, TMPO, TMTC1, TMTC3, TMX4, TNFRSF19, TNKS, TOMM20, TOMM70, TOP2A, TOP2B, TOPBP1, TP53I11, TPR, TRA2B, TRAM1, TRDMT1, TRHDE, TRIM59, TRIT1, TRMT13, TRMT6, TRNP1, TRNT1,
TRPM7, TRUB1, TSEN15, TSEN2, TSPYL4, TTC13, TTC17, TTC29, TTC6, TTF2, TUB, TUBA1A, TUBGCP5, TULP4, TXLNB, TXLNG, TXNDC16, TXNIP, UBE2J1, UBE2T, UBFD1, UBR5, UBTD2, UCK2, UFL1,
UGDH, UNG, UPF2, USF3, USP1, USP37, USP45, UTP23, UTP25, UTP4, UTRN, UXT, VAMP1, VAMP7, VASH2, VCX, VCX3A, VPS13A, VPS45, VRK1, VSIG10, WDHD1, WDR27, WDR31, WDR35,
WDR6, WDR76, WDR82, WEE1, WNK3, XNDC1N, XPO1, XPO7, XPR1, XRCC2, XYLB, YOD1, YY1AP1, ZBBX, ZBTB10, ZBTB11, ZBTB24, ZBTB33, ZBTB37, ZBTB44, ZBTB6, ZC2HC1A, ZC3H6, ZC4H2, ZDBF2,
ZDHHC23, ZFP36L2, ZFP62, ZFP90, ZHX1, ZIK1, ZMYM1, ZNF107, ZNF148, ZNF165, ZNF232, ZNF292, ZNF302, ZNF354C, ZNF367, ZNF385B, ZNF41, ZNF445, ZNF454, ZNF470, ZNF496, ZNF501, ZNF516, ZNF518B, ZNF519,
ZNF551, ZNF560, ZNF595, ZNF605, ZNF638, ZNF639, ZNF665, ZNF678, ZNF679, ZNF704, ZNF717, ZNF727, ZNF728, ZNF738, ZNF844, ZNF883, ZNF891, ZNF92, ZNRF2, ZSCAN18, ZUP1

Down-regulated or lower (1232):
AARS2 ABAT ABCA2 ABCA7 ABCC4 ABCD1 ABCF1 ABHD18 ABHD8 ABR ABTB2 ACADS ACADVL ACBD4 ACLY ACOT2 ACOX2 ACP2 ACSF3 ACSL1 ACSS1 ACTRT3 ADAM18 ADAM2 ADAM9
ADAMTS1 ADARB1 ADD3 ADGRE5 ADGRG6 ADGRL1 ADI1 ADM2 ADRA2A AFF1 AFF4 AFMID AGAP3 AGPAT3 AGR2 AGRN AHCYL1 AHDC1 AHNAK AIFM1 AJM1 AK3 AKT1 AKT2 ALDH1A3
ALDH4A1 ALDOC ALPK3 ALS2CL AMDHD2 AMOTL2 ANKRD11 ANKRD13A ANKRD29 ANO7 ANP32D AP1B1 AP1M1 AP1S1 AP2A1 AP2S1 AP3D1 APOBEC3F APOBEC3G APOL2 APOL3 APP APRT AQP3 AQP5
ARFGAP3 ARFRP1 ARG2 ARHGAP10 ARHGAP26 ARHGAP27 ARHGAP45 ARHGAP8 ARHGEF18 ARHGEF37 ARHGEF38 ARHGEF7 ARID3A ARID5A ARL6IP4 ARPC1B ARRDC1 ARSA ARSD ARVCF ASCC2 ASMTL ASPHD1 ASRGL1 ATF4
ATF5 ATF6B ATG13 ATG2A ATG4D ATG9A ATOSA ATP11A ATP13A1 ATP5MF-PTCD1 ATP6V0D1 ATP8B1 ATXN1 AURKAIP1 AZGP1 BAG2 BAG6 BAIAP2 BAK1 BANK1 BCAP31 BCL6 BCR BET1L BHLHA15
BICDL2 BIN1 BLNK BLVRB BMF BMPR2 BOK BOP1 BORCS8-MEF2B BRF1 BRMS1L BSG BTBD19 BTBD2 BTN2A2 BYSL C11orf68 C13orf46 C17orf107 C19orf25 C19orf53 C1orf122 C1QTNF6 C1RL C22orf39
C6orf132 C8orf34 C9orf152 CA12 CAB39L CACTIN CAMK2N1 CANT1 CAPN5 CARM1 CASP6 CAVIN1 CBR1 CBX6 CCAR2 CCDC106 CCDC124 CCDC167 CCDC22 CCDC83 CCDC85C CCDC9B CCND1 CCNJ CCNO
CD2AP CD55 CD63 CDC34 CDC42BPB CDC42BPG CDH15 CDH26 CDK10 CDK8 CDPF1 CEBPD CELSR1 CERK CERS4 CFDP1 CHDH CHMP1A CHMP1B CIAO3 CIMAP3 CIRBP CKB CLCN3 CLDN3
CLDN4 CLDN7 CLDN8 CLIC1 CLSTN1 CLSTN3 CLU CLUH CNDP2 CNNM1 CNOT12 CNTN3 COASY COG3 COL18A1 COL1A1 COL26A1 COL6A1 COL6A2 COL9A2 COL9A3 COLGALT2 COMMD5 COMT COPE
COPS9 COQ5 COQ8B CORO1B COTL1 COX4I1 COX5B COX6B1 CPLANE1 CPPED1 CPSF1 CRACR2B CRB3 CRIP2 CRYBG1 CSK CSMD1 CSNK1E CSNK1G2 CSRNP3 CSTB CTIF CTNNA1 CTSB CTSD
CTSF CUL4B CUL7 CXXC1 CYB561 CYB5D2 CYB5R2 CYSRT1 CYSTM1 DAPK3 DAXX DBNL DCAF5 DCTN2 DDA1 DDC DDIT3 DDR1 DDTL DDX49 DEAF1 DEF6 DEF8 DENND1C DENND2D
DGCR2 DGCR6L DGKA DGLUCY DHCR24 DHRS2 DHRS3 DHRS7 DHX16 DIP2A DNAAF3 DNAH8 DNAJC12 DNAJC4 DNAJC5 DNASE1L1 DNASE2 DNM2 DNPEP DNPH1 DOCK3 DOP1B DOT1L DPEP3 DPP4
DPP9 DPYSL3 DRG2 DSPP DST DTNA DUS1L DUS3L DUSP3 DUSP8 DVL1 DYDC1 DYNC1H1 DYRK1B DZIP1 E4F1 ECSIT EEF2 EGF EGFL7 EGFL8 EHBP1L1 EIF3D EIF3K EIF5B
ELL ELOF1 EMC8 EME2 EML3 ENTPD6 EPHB3 EPHX1 EPHX2 EPN1 EPPK1 EPS8L2 ERBB2 ERBB3 ERCC5 ERVMER34-1 ESCO1 ETFB EVI5L FADS2 FAM110C FAM111A FAM114A1 FAM120A FAM13A
FAM174C FAM219A FAM32A FAM50B FAM53B FARSA FASN FASTK FAU FBLIM1 FBRS FBXL16 FBXO31 FBXO7 FBXW5 FCGBP FDX2 FGF13 FGFR3 FGFRL1 FKBP11 FKBP4 FKBP8 FLCN FLOT2
FMO3 FRAS1 FRMPD1 FRY FSTL1 FXYD3 FZD4 GABARAPL1 GALC GALK1 GALNT10 GALNT15 GAMT GAREM1 GAS2L1 GASK1B GATAD2A GATD1 GATD3 GCAT GCN1 GDF15 GDPD1 GET4 GFUS
GGA1 GGT1 GIMAP2 GLS2 GMIP GNA11 GNAQ GNB2 GNG14 GNL1 GNMT GNPDA1 GOLGA2 GOLGA3 GOLGA8B GPER1 GPNMB GPRC5C GPRIN2 GRAMD1A GRAMD4 GRB10 GRB2 GRIN2C GRK1
GRTP1 GSE1 GSN GSTT1 GTF2F1 GTPBP2 GTPBP6 GUCD1 GUCY1A1 GUCY1B1 H1-0 H1-2 H1-4 H1-5 H2AC11 H2AC19 H2AC25 H2AC6 H2AJ H2BC11 H2BC12 H2BC15 H2BC18 H2BC21 H2BC4
H2BC5 H3-3B H3-7 H3C7 H4C15 HAGH HAGHL HDAC10 HDGFL2 HDHD5 HECTD3 HERC3 HES4 HES6 HEXD HFE HID1 HIP1R HLA-A HLA-B HLA-C HLA-E HMG20B HMGCS2 HMGXB3
HOOK2 HOXB3 HOXB5 HOXB6 HOXB7 HOXC12 HOXC13 HOXC6 HPGD HPN HPS4 HPS6 HRAS HSBP1L1 HSD17B12 HSD3B7 HSF1 HSH2D HSPA2 HSPBP1 HUWE1 ID1 IER2 IFI35 IFITM3
IFNGR2 IGF2R IL1RN INF2 INHBB INPP4B INPP5J INTS1 IPO5 IQANK1 IQGAP1 IRAK1 IRF2BPL IRF3 IRF7 ISG15 ISYNA1 ITGA5 ITGA7 ITM2C ITPK1 ITPKC ITPR2 ITPRIPL2 JARID2
JOSD2 JUND KALRN KANSL3 KATNAL1 KCNK5 KCNN2 KCTD17 KDM4B KEAP1 KIAA0513 KIAA0930 KIAA1671 KLB KLF7 KLHDC3 KLHDC4 KLRG2 KMT5C KRT18 KRT19 KRT8 LAMA4 LAMA5 LASP1
LATS2 LDAF1 LDHB LENG8 LENG9 LGMN LIG4 LIMK2 LITAF LLGL2 LMBR1 LMNA LMO4 LNX2 LOC102724560 LOC112694756 LONP1 LONRF2 LPAR6 LRATD2 LRBA LRCH4 LRP12 LRRC34 LRRC75B
LSM4 LSM7 LTBP3 LTBP4 LUZP1 LZTR1 MAGEA6 MAGI3 MANBA MAOA MAP1B MAP1LC3B MAP1LC3B2 MAP2K2 MAP2K3 MAP3K10 MAP3K11 MAP7D1 MAPK12 MAPK13 MAPK6 MAPK8IP2 MAPKAPK3 MARVELD1 MAST3
MATN2 MAU2 MB MBNL2 MBOAT7 MCAT MCCC1 MCCC2 MCM3AP MCOLN1 MCRS1 MDK MECOM MED11 MED15 MED16 MEST METRN METTL2B MFSD12 MGST2 MICA MICAL1 MICALL1 MICALL2
MICOS13 MID1IP1 MINDY1 MIURF MKNK2 MLLT1 MLLT3 MLPH MLXIP MMEL1 MMP24OS MNT MNX1 MORN3 MPG MPP3 MRPL13 MRPL14 MRPL17 MRPL30 MRPL4 MRPL40 MRPL41 MRPL54 MRPS18B
MRPS27 MRPS34 MRTFA MSH3 MSN MSRB1 MTCH1 MTG1 MTHFR MTMR3 MTMR9 MVD MXRA8 MYCBP2 MYH14 MYH9 MYL12A MYL12B MYNN MYO15B MYO18A MYO1E MYO5A MYO6 MYO9B
MYT1 MZF1 NACC1 NACC2 NADSYN1 NAPRT NAPSA NATD1 NBPF1 NCDN NCLN NDUFA13 NDUFB4 NDUFS4 NDUFV2 NDUFV3 NEBL NECTIN2 NECTIN4 NEDD4L NEK3 NELFB NF2 NFATC1 NFE2L1
NFKB1 NHERF2 NHLRC1 NIBAN2 NIBAN3 NINL NIPAL2 NIPAL3 NLRP2 NOC2L NOL3 NOSIP NOSTRIN NOTCH1 NOTCH3 NPDC1 NPNT NPTXR NR1H2 NR6A1 NUAK1 NUDT16L1 NUDT19 NUDT22 NUDT8
NUMA1 NUP188 NUP93 NWD1 OAT OAZ1 OBSL1 OGFR OR2B2 OR2B6 OR56A4 ORAI2 OSBP OSBP2 OSBPL2 OSR2 PACSIN2 PAK4 PANK4 PARP10 PARP8 PBXIP1 PDGFB PDRG1 PDXK
PDZD2 PEG3 PEPD PERCC1 PES1 PEX26 PEX6 PFDN6 PFKL PGAM4 PGAM5 PGCKA1 PGPEP1 PHLDA2 PI4KA PICK1 PIEZO1 PIK3IP1 PIK3R2 PIK3R3 PIKFYVE PINK1 PIP5K1C PITPNM1 PKIB
PKN1 PLA2G12A PLA2G4F PLA2G6 PLCD3 PLD3 PLEC PLEK2 PLEKHA6 PLEKHG2 PLEKHG3 PLEKHH1 PLEKHH3 PLEKHJ1 PLEKHM1 PLEKHN1 PLIN3 PLK2 PLK3 PLPP2 PLPPR2 PLRG1 PLXNA1 PLXNA3 PLXNB2
PLXNB3 PMM1 PMS2 PNKD PNPLA6 PNPLA7 POFUT2 POLD4 POLR1D POLR2E POLR2F POLR2I POLR3H POLRMT PPARD PPCDC PPIL2 PPM1E PPM1L PPP1R10 PPP1R12C PPP1R37 PPP2R1A PPP2R5D PPP6R1
PPP6R2 PQBP1 PRDX2 PRG2 PRKAA1 PRKCSH PRKD2 PRMT2 PROM2 PRP4K PRPF31 PRR5 PRRC2A PRRC2B PRRT1B PRSS8 PRUNE2 PSD3 PSMA2 PSMC4 PSMD5 PSMD8 PSMD9 PSMG4 PSTPIP2
PTGES2 PTK6 PTK7 PTOV1 PTPN13 PTPRF PTPRS PURA PUSL1 PXDN PYM1 QSOX1 QTRT1 R3HDM4 RAB24 RAB26 RAB3D RANBP10 RANBP3L RANBP9 RANGAP1 RAPGEF3 RASGRP3 RBM42 RBP5
RCAN3 RCBTB2 RDH11 REPIN1 REX1BD REXO1 RFX5 RGL2 RHBDD3 RHBDF1 RHOC RHOV RHPN1 RHPN2 RIC8A RILPL2 RIMS1 RIPK1 RIPK4 RLN1 RLN2 RNASEH2A RNF10 RNF138 RNF144B
RNF145 RNF185 RNF207 RNF215 RNF224 RNF6 RNPEPL1 ROCK1 RORC RPH3AL RPL10A RPL13A RPL17-C18orf32 RPL18A RPL19 RPL23 RPL3 RPL31 RPL34 RPL7L1 RPLP0 RPLP2 RPS10 RPS15 RPS16
RPS18 RPS19 RPS19BP1 RPS27L RPS3A RPS5 RPS6KB2 RPS9 RRAS RREB1 RRP1B RRP36 RRP7A RSL1D1 RTCB RTL10 RTL6 S100A10 SACK1F SAMD11 SAMM50 SAP18 SAPCD2 SARS2 SBF1
SBNO2 SCAF1 SCARF2 SCNN1A SCRIB SDC4 SDF2L1 SEC11C SEC14L2 SEC24D SECTM1 SELENBP1 SELENOM SELENOO SEMA3G SEMA6A SEPHS2 SEPTIN11 SERINC2 SERINC3 SERPINB6 SERPINH1 SETD7 SF3A2 SFXN3
SGSM3 SH2D4A SH3GL1 SH3GLB1 SH3TC1 SHC2 SHKBP1 SHPK SHROOM3 SIDT2 SIRT2 SKI SKIC2 SLAIN1 SLC12A6 SLC12A7 SLC22A23 SLC22A3 SLC25A1 SLC25A16 SLC25A29 SLC25A30 SLC25A42 SLC25A43 SLC26A1
SLC26A11 SLC2A11 SLC2A12 SLC2A6 SLC33A2 SLC35C1 SLC35E1 SLC37A1 SLC38A1 SLC38A10 SLC39A3 SLC39A7 SLC44A2 SLC44A4 SLC45A3 SLC5A1 SLC66A2 SLC67A1 SLC6A4 SLC6A6 SLC7A5 SLC9D1 SLX9 SMARCA2 SMARCA4
SMIM12 SMOX SNAP29 SND1 SNN SNRNP200 SOD1 SOWAHB SOX4 SPART SPATC1L SPECC1 SPECC1L SPINT1 SPINT2 SPON2 SPOUT1 SPTBN2 SPTLC3 SQOR SQSTM1 SSNA1 ST3GAL1 STAP2 STARD10
STAT5A STEAP1B STK11 STK38 STX19 STX3 STXBP2 SUFU SUN2 SUPT5H SURF6 SUSD5 SWAP70 SWSAP1 SYBU SYK SYNGR2 TAB3 TAC4 TACC2 TAF8 TANC1 TAOK2 TAOK3 TAPBP
TARBP2 TASOR TBC1D10A TBC1D17 TBC1D22A TBC1D24 TBC1D4 TBC1D9B TBCB TBCC TBKBP1 TCF25 TCTA TECR TENM1 TFPT THAP8 THOC5 THOP1 TIMM13 TIMM29 TIMM44 TIMP2 TJAP1 TLCD2
TLE1 TLE3 TLE5 TM7SF2 TM9SF2 TMBIM1 TMC4 TMED1 TMEM127 TMEM129 TMEM131L TMEM134 TMEM144 TMEM184A TMEM184B TMEM184C TMEM45B TMEM63B TMPRSS2 TMSB10 TNFRSF10B TNFRSF12A TNFRSF14 TNFSF15 TNRC18
TNRC6B TNS2 TOLLIP TOM1 TOX3 TOX4 TP53INP2 TPD52L1 TPGS1 TPRN TRABD TRAF4 TRAPPC14 TRIM26 TRIM27 TRIM28 TRIM38 TRIM44 TRIOBP TRIP12 TRMU TRPC4AP TRPM2 TRPM4 TRPS1
TRPT1 TSC22D3 TSC22D4 TSPAN1 TSPAN15 TSPAN4 TSPO TSPOAP1 TSTD1 TTC38 TTC39A TTLL12 TUBGCP6 TXNDC5 TXNRD2 TYK2 U2AF1L4 UAP1L1 UBA52 UBE2E1 UBE2G2 UBL5 UBXN6 UCHL3 UFM1
ULK1 UNC45A UNC5A UPF1 UQCC2 UQCR11 UQCRFS1 URB1 USP22 USP54 USP9X USP9Y UTY VARS1 VASN VASP VAT1 VCP VEGFB VPS18 VPS51 VPS9D1 VRK3 WDR18 WNT8B
XBP1 XKR6 YAP1 YDJC YIPF2 YIPF5 ZBTB43 ZC3H12A ZC3H7B ZCCHC14 ZDHHC7 ZDHHC8 ZFAND3 ZFHX4 ZFP36 ZFP36L1 ZKSCAN1 ZMIZ2 ZMYND8 ZNF24 ZNF276 ZNF426 ZNF444 ZNF446 ZNF467
ZNF552 ZNF622 ZNF628 ZNF76 ZNF778 ZNF783 ZNHIT2
